# haloperidol-492

Organism: Homo sapiens
Source: Harmonizome dataset CMAP Signatures of Differentially Expressed Genes for Small Molecules
Set type: small molecule perturbation
Association: gene-small molecule associations by differential expression of gene following small molecule perturbation
Measurement: gene expression by microarray

Increased expression (99):
CCNG2, DELE1, XPA, METAP2, CREM, UBL3, PIGV, EIF4E2, FKBP8, SLC7A8, CADM3, CAV3, WDR18, HSPA12A, ELF4, PTN, DRP2, PLAUR, SLC22A7, CHRNA3, SEMA6B, HMGA2, KLHL25, TAS2R4, PTGDS,
CDC42EP2, MFNG, CACTIN, HSPB7, NUDT4, SFTPC, PARVA, SAFB2, ANK2, MTUS1, SEZ6L, GFOD1, WAS, EHMT2, L1CAM, CD6, NELL2, CHUK, EPB41L4B, E2F5, HAO2, PTPRN, ALDH3B1, HEXIM1, NFAT5,
LINC00216, FBXO11, CSTF2T, GPR37, TRA, TTR, EPS8L3, SPTLC2, TNIP1, ZNF358, ZNF609, FNDC3A, HTR4, NOD1, DMBT1, TLE1, TNFRSF8, PTGS1, GNAI2, GABRB2, MZF1, S100A1, TAFAZZIN, RPS2, AVPR1B,
PCDHB3, KLF6, UMPS, ATP8B1, SSBP2, AGXT, GAB2, ABCB9, IGF2BP2, GMIP, ARSA, TSPAN32, PLEKHA1, INTS15, PPP2R3A, PIK3R3, PSPH, TCP11L1, SPINK4, DGCR11, RUNDC3A, C1QTNF1, PLGRKT, INHBC

Decreased expression (98):
AAAS, ABHD17B, ACADS, ACSL5, AEN, ALDH2, ALOX12P2, ALPK1, ALX3, ANXA2P3, ASCC1, ATP1A3, BDH1, BEGAIN, BRS3, CBX8, CCDC170, CD5, CD70, CLCF1, CLN6, CORO1A, COX16, CRYAB, CTRB2,
CYP46A1, DAGLA, DEFA5, DGKD, DHTKD1, DLK2, ERN2, EVPL, EXOC3, FBXL7, FGL1, FOXO1, GBA1LP, GIT1, GMPPB, GPR27, GRIP2, H3C6, HCLS1, HIRIP3, HOXA4, HOXC4, IL19, JMJD4, KCNQ3,
KRT5, LGALS9, LMTK1, MEP1B, MINDY3, MMP2, MTRF1, MUC2, NES, NLRX1, NMNAT2, NPR3, NXF2, PADI1, PARP16, PHKG1, PHOX2B, PITPNM1, PMEPA1, POMT2, PON3, POP1, PRRG2, RASSF1, RDH5,
SCAND1, SDC3, SLC5A6, SLC66A1, SLC7A7, SPTBN2, STAT4, TLR5, TMEM242, TMSB4Y, TNFRSF13B, TNFSF18, TRMT2A, TUBA4B, UBOX5, VEGFB, ZBTB22, ZFHX2, ZFP36, ZNF134, ZNF197, ZNHIT2, ZNRD2
